Set: CPC019 A375 6H-BRD-A03926027-10.0
Species: Homo sapiens
Database: Enrichr library LINCS L1000 Chem Pert
Set type: genes differentially expressed after treatment with a drug or compound
Resource: https://clue.io/

Up-regulated or higher (27):
AASS, ALDOA, AURKA, CCNC, CEP76, CHML, CLEC1B, CNOT4, CYP1A2, DECR2, DHX9, FKBP1A, FOLR1, IDUA, KRT4, MARS1, PLCE1, PLEKHH3, PTK2B, SOX11, TBC1D1, TNFRSF9, USP15, WNT7A, WSB2,
YWHAE, ZC3H7B

Down-regulated or lower (15):
- AMDHD2 (amidohydrolase domain containing 2)
- CACNB1 (calcium voltage-gated channel auxiliary subunit beta 1)
- CD40 (CD40 molecule)
- CENPE (centromere protein E)
- CLCN7 (Cl-/H+ antiporter 7)
- CYP2C9 (cytochrome P450 family 2 subfamily C member 9)
- LDB3 (LIM domain binding 3)
- PPP1R17 (protein phosphatase 1 regulatory subunit 17)
- PSMB10 (proteasome 20S subunit beta 10)
- TFDP1 (transcription factor Dp-1)
- ZNF132 (zinc finger protein 132)
- ZNF862 (zinc finger protein 862)
- ZPBP (zona pellucida binding protein)
- ZSCAN12 (zinc finger and SCAN domain containing 12)
- ZYX (zyxin)
